Organism: Rattus norvegicus
Source: Enrichr library DrugMatrix
Set type: genes differentially expressed in rat or human cells and tissues after a compound
Resource: https://ntp.niehs.nih.gov/drugmatrix/

Up-regulated or higher (333):
Cox7b, Aadat, Anpep, Tubb4b, Mphosph8, Txnip, Nat8f3, Ppp1cc, S100a4, Isyna1, Usp2, Pnp, Col18a1, Hadhb, Eln, Ccl2, Dao, Bri3, Wdr77, Atp6v0b, Sdhd, Mlycd, Fhl1, Fh, Dio1,
Ctsh, Slc6a8, Cpq, Tmem14c, Ndufb5, Hipk1, Tgoln2, Stard10, Igfbp3, Cth, Rpl6, Apoe, Spns1, Ttc13, Erp29, Uso1, Mrps25, Slc25a3, Gstm1, Gsta3, Slc22a5, Tmem50a, Mpst, Rps20, Odc1, Ndufb10,
Pyroxd2, Gramd1b, Acsl4, Crym, Ctbp1, Cfl1, Pklr, LOC690109, Pxmp4, Mdh2, Vmp1, Eps8, Egf, Numa1, Psma6, Tsc22d4, Mrps7, Pgam1, Acta2, G0s2, Emc3, Xpo1, Btf3, Rheb, Lama1,
Eif2b4, Hexa, Ldha, Rnf5, Ahcy, Slc37a4, Gstt3, Ctsf, Cops9, Cox5a, Rps10, Isca2, Psma4, Timm13, Myh9, Smndc1, Clk4, Atp5f1d, Farsb, Pdk2, Acadm, Plpp3, Cept1, Dnajb9, Rraga,
Rdh16, Selenop, Hand1, Psph, Irak2, Mgll, Pax8, Slc25a25, Ppp1ca, Zfp354a, Eif4a1, Sult1c2a, Galnt11, Iah1, Tpt1, Creld2, Tmem252, Ppp1cb, Dcxr, Cdc50a, Slc29a3, Fmo1, Psmd3, Apcs, Hcfc1r1,
Nherf1, Slc13a2, Tmed10, Aspg, Guk1, Nupr1, Dnaja2, Sptbn1, Tns1, Ftcd, Tmbim6, Hspa5, Id2, Anp32e, Kifc1, Grhpr, Arl8a, Rab5if, Rps3a, Pex11a, Cideb, Tsc22d1, Cotl1, Kdelr1, Col4a5,
Ndufs2, Nop10, Hacl1, Espn, Zfand6, Vdac2, Tuba1b, Ostf1, Enpep, Sc5d, G6pd, Serp1, Ipmk, Bckdk, Lamtor4, Glul, Ccni, Ltn1, Spp1, Hspb6, Chmp6, Atp6v0e2, Gldc, Smpd1, Plat,
S100a1, Slc6a12, Cdkn1c, Vps29, Tst, Pmp22, Shmt2, Ndrg1, Prodh2, Zfx, Fbp1, Zfp746, Ankrd37, Slc3a1, Mgp, Churc1, Tacstd2, Dpp7, Scp2, Atp6ap2, Amfr, Pck1, Depp1, Hibadh, Acox1,
Nfe2l2, LOC120101643, Tff3, Slc25a33, Atp5mc3, Rps15, Slco4a1, Timm23, Scoc, Grpel1, Slc3a2, Ppp2ca, Pbld1, Ywhah, Nisch, Immt, Plpbp, Crem, Tagln, Dcn, Plekhb2, Ran, Slc38a3, Paf1, Tpp1,
Cpeb4, Abca2, Lamp1, Csrp1, C1qbp, Fth1, Lyz2, Wbp2, Slco1a1, Slc2a2, Acsm2, Clcn1, Mif, Maf, Hspbap1, Klf9, Akr1b1, Hspa2, Higd2a, Rarres2, Cisd3, Lgals3, Pccb, Sephs2, Bles03,
Slc22a2, Acy1, Minpp1, Ubqln1, Pnpla2, Adh1c, LOC103690178, Lamtor2, Hspa8, Ugdh, Gprc5c, Cpt1a, Slc7a7, Tent4b, Degs1, Hdac6, Polr1h, Hadh, Taf13, Ctss, Il6st, Atp5mc2, Tmed4, Nlrp6, Sdcbp,
Tsc22d3, Mrpl17, Prcc, Sod1, Plod2, Btbd2, Prodh1, Hsd11b2, Kiaa1191, Idh3g, G6pc1, Glmp, Ces1c, Dpys, C1qc, Rpl23, Tmed2, Csde1, Clpx, Elovl1, Srsf5, Rapgef5, Aldh16a1, RGD1561181, Cryab,
Gclc, Furin, P4ha1, Slc6a18, Fundc1, Kat2b, Aldh6a1, Copz1, Bach1, Slc4a4, Hbp1, Htra1, Msrb1, Gk, Etnk1, Abcc4, Mfn1, Selenbp1, Csad, Fam20c, Wls, Pdcd6, Eps8l2, Samm50, Me1,
Abhd14a, Ak4, Sult1a1, Lamtor1, Fkbp5, Akt2, Calb1

Down-regulated or lower (267):
Ndufb8, Nprl2, Gucy1b2, Sptlc1, Map4k3, Ankrd13c, Serpini2, Mrpl41, Fxyd2, Tmpo, Tprkb, Bex3, Pgcka1, Cyb5a, Acaa1b, Gal, LOC100125365, Zfp36l1, Sar1b, Glod5, Eif3g, Trappc2, Plac8, Dpp4, Smad5,
Gdi2, Cxcl12, Scn4a, Araf, Mrps12, Inhbe, Nudt4, Lrpap1, Cnn3, Xpo7, Mrps24, Sdhb, Ggh, Mrps5, Mrpl32, Rnaset2, LOC100910973, Skap2, Ehd1, Thap3, Exosc4, Stmp1, Dus1l, Kcna2, Psmc2,
Nomo1, Pah, Hprt1, Prlr, Txn1, Bkgd, Diaph1, Sumo3, Slc25a4, Hsbp1, Gpx3, Armc10, Sert1, Pdia3, Tbca, Uqcrh, Dis3l, Eif2s1, Ccdc47, Glb1, Atp5po, Mxd4, Psma1, Swi5, Rpsa,
Slc7a12, Umod, Clybl, Nt5e, Dock8, Igfbp5, Psmd12, Abhd8, Cisd1, Defb1, Ibsp, Rnf130, Msmo1, Kank1, Ankmy2, Tpd52l2, Atp5f1c, Ctsl, Rbpms2, Perp, Vdac3, Psmg1, Trappc1, Mrps33, Gstp1,
Coprs, Cpd, Ccz1, Smagp, Abi1, Tmlhe, Mat2b, Septin4, Crtap, Chst10, Rbm8a, Pgap6, Hnrnpm, Rps6, Spp2, Tollip, Mgmt, Sft2d2, Nlgn2, Tcea3, Gadd45a, B3galnt1, Sparc, Psme1, Cltrn,
Acadl, Nek7, Rps19, Nudt16l1, Cndp1, Cx3cl1, Macrod1, Ethe1, Katnbl1, Slc25a30, Folr1, Pfdn5, Popdc2, Ddc, Il33, Ptcd3, Ybx3, Atp5f1a, Agxt2, Gnb1, Tmed7, Rab29, Hrg, Arl2bp, Mrfap1,
Akr7a3, Ppp1r1a, Ndufb11, Tagln2, Ghdc, Rhcg, C18h18orf32, Adss2, Upb1, Fst, Med1, Palm2akap2, Osgin1, Hspe1, Acyp1, Mrpl21, Sod2, Tcp1, Acaa2, Ankrd46, Inmt, Hao2, Adora3, Hmga2, Calml4,
Itpa, Gatm, Thada, Atp1b1, Lyplal1, Ndufs7, Calm3, Atp6v1h, Auh, Snw1, Rpl39, Rps8, Wdr13, Eef2, Hbs1l, H1f0, Cyp2e1, Marcks, Ndufa5, Commd8, Baat, Alas2, Tceal9, Txndc12, Sostdc1,
Micos10, Fbxw5, Pgp, Mmp9, Ndufaf8, Fbl, Dst, Ivns1abp, Sccpdh, Psat1, Haao, Ltap1, Selenoh, Mmp14, RT1-Da, Ssna1, Adprs, Cox14, Nid2, Akr1a1, Tsen15, Abcb10, Mgst1, Eci3, Vps51,
Tacr1, Pecr, Kmo, Nrep, Mrps23, Trappc5, Stmn1, Mrpl27, Nnt, Ubl3, Serbp1, Atp5mc1, Fahd2a, Rida, Ip6k1, Cdipt, Psme2, Asic3, Anapc5, Dnpep, Pabir1, Slc22a18, Pcca, Nme2, Slc22a1,
Calm2, Ndufv2, Cycs, Cr1l, Rtl8a, Comt, Ak3, Zeb1, Rpl12, Puf60, Mpc1, Pacc1, Ezr, Mrpl9, Prph, Snrnp27, Tln2

Set: Naproxen-10 mg/kg in Corn Oil-Rat-Kidney-0.25d
